Organism: Mus musculus
Source: Enrichr library RNAseq Automatic GEO Signatures Mouse
Set type: genes differentially expressed between conditions of a GEO RNA-seq study

Up-regulated or higher (250):
A2m, Aamp, Acp6, Agfg1, Ahctf1, AI597479, Angel2, Ankrd26, Ankzf1, Hap1, Arfgef1, Asns, Asnsd1, Aspm, Atad2, Atp1a3, Atp2b4, Atp6v1h, BC055324, Bcs1l, Bivm, Bms1, Btg3, Calb2, Camk2b,
Capza1, Ccdc77, Ccnd3, Cd9, Cdc42ep4, Cdc5l, Cdca3, Cenpf, Cep89, Chd3, Cmas, Cnot11, Coa5, Cobl, Copa, Cops8, Cox5b, Cyb5b, Dars1, Dbi, Dcaf8, Ddx18, Ddx47, Dmrt1, Dtl,
Eif2d, Eif4e2, Eif5b, Emp1, Enah, Eprs1, Erc1, Erdr1x, Esrrb, Erf, Etnk1, Etv4, Exo1, Fam117b, Fam91a1, Farsb, Fblim1, Fh1, Fignl1, Fkbp4, Fn1, Fzd5, G3bp2, Gabarapl1, Gabbr1,
Gapdh, Gjc1, Gli2, Gpi1, Hal, Hk2, Hmga1, Hmgn2, Hnrnpf, Hnrnpu, Hs3st3b1, Hspa8, Hspd1, Hus1, Iars2, Idh1, Igfbp2, Inhbb, Ints13, Ints7, Ipo9, Itpk1, Ivns1abp, Kdm5a, Kdm5b,
Kdm6b, Kit, Klf4, Klhdc4, Kpna2, Lactb2, Lama3, Lancl1, Ldhb, Lpcat3, Lrp6, Lrrc34, Ly75, M6pr, Macroh2a1, Manba, Map4k4, Mapt, Mcm3, Mcm6, Mettl13, Mid1, Mid1-ps1, Mreg, Mrpl15,
Mrpl30, Mrps14, Msc, mt-Co2, Mylpf, Mymx, Myo1b, Nanog, Ncapd2, Ncoa4, Ndufa10, Ndufa12, Ndufb9, Ndufs1, Nek2, Nfatc2ip, Nfkb1, Nif3l1, Nlrx1, Nme7, Nop2, Nr5a2, Nrp2, Nucleolin, Nudt4,
Nvl, Nxn, Nxt2, Parp1, Pdcd5, Pdk1, Phb2, Pik3cd, Piwil2, Piwil4, Plekha5, Plpp1, Pmaip1, Pop4, Ppp2r5a, Prdm14, Psat1, Psmd1, Tns1, R3hdm1, Rbbp5, Rbm44, Rcor2, Rnf2, Rpl15-ps3,
Rpl29, Rpl3, Rpl31-ps8, Rpl32, Rpl34, Rpl7, Rplp0, Rps13, Rps13-ps2, Rps3a1, Rps4l, Rps7, Sacs, Sccpdh, Scd1, Scd2, Tdh, Sec13, Sema5b, Setd5, Sf3b1, Sfrp1, Sgk1, Sh3bp4, Slc29a1,
Slc2a1, Slc2a3, Slc41a1, Smarcal1, Smtnl2, Snapc1, Snrpe, Socs3, Sohlh2, Sos2, Stag3, Steap3, Strap, Swt1, Tamm41, Tbc1d31, Tbx3, Tcea1, Tet2, Tex14, Tfcp2l1, Tle5, Tmem131, Tor1aip2, Tpm3-rs7,
Tpr, Trip12, Tro, Tuba3a, Tubb2b, Ube2t, Uchl1, Uck2, Upp1, Uri1, Usp40, Usp5, Utp14b, Vegfa, Vim, Wbp11, Wdr12, Wdr75, Xlr3a, Xpr1, Xrcc5, Zbtb44, Zc3hav1, Zfp422, Zfp57

Down-regulated or lower (250):
P3h4 Rpl15-ps6 AI661453 Lpp Lrpap1 Col4a2 P4hb Rpl34-ps1 Ccn2 Cep170b Plcg2 Enpp3 Zscan4f Camsap3 Slc7a7 Plk2 Notch3 Krt19 Acta2 Trp53inp1 Slc20a2 Fndc3c1 Cmah Arc Fnta
Col4a1 Lama5 Lgals1 Gm42669 Rnd3 Rpl15-ps2 Ncoa4-ps Nes Sptbn2 Rnf213 Dsp Arl4c Gm8113 Gm12191 Ccnb1ip1 Gpat4 Ifitm3 Jup Foxh1 Fgfr2 Myrf Rps3a2 Flnc Emb Epb41l1
Stxbp2 Tmem72 Cited2 Unc5b Ccng1 Gldc Krt17 Eno1b Glrx Fgfr1 Rex2 Hmga2 Zfp600 Tpm4 Ckap2 Kbtbd11 Eif4g3 Lgals9 Iqgap1 Plekhg1 Gm15459 Bend3 St14 Gm13456 Gja1
Pdlim7 Aen Krt18 Gm21092 Irs2 Ptprs Mfap3l Serpine1 Calcoco2 Rps2-ps10 Fkbp9 Ptpn13 Ttyh3 Ostc Gm45038 GM21897 Ap1m2 Rps3a3 Def8 Podxl Kif1a Slc20a1 Sfi1 Irgm1 Gbp2
Laptm4b Tagln Sdc4 Bcar1 Sh3d19 Krt8 Kirrel1 Slc25a20 Cnn2 Taf6 GM13225 Peg10 Ptk7 GM21962 Lad1 Nav2 Flnb Ktn1 Gpx4 Nopchap1 Pls3 Igfbp3 Slc38a2 Hmga1b Ash2l
Slc39a4 Capn2 Plekhg5 Gm17132 Kpna2rt Gm13237 Tmem64 Hdac1-ps Sfmbt2 Ddhd2 Ca2 AC152063.15 Id2 Cd59b Ddx3y Impact Arhgap45 Cdh1 Pmel Styxl2 Itgb1 Ccn1 Dnmt3b Bcl2l11 Esrp1
Lrp5 Adarb2 Amotl2 Cd24a Slc28a1 Jade3 Rhbdf1 Thbs1 Cdc40 Slc6a8 Cldn4 Gm13230 Gm9625 Rpl3-ps1 Apela Adgrl2 Fxyd6 F2r Zfp981 Rps13-ps1 Igf2 Klhl21 Stx3 Kcnk1 Tpm1
Calr Enc1 Slc38a6 Mest Fkbp10 Crmp1 Grhl2 Cdca7 Ak1 Sh3pxd2a Plekha1 Serinc5 Piezo1 Tfdp1 G430049J08Rik Cd84 Rab11fip1 Dnmt3l Pawr Pcdh1 Pnpla6 Mak16 Liph Klhl13 Niban2
Lrp2 Pim2 Lamp1 Rnps1-ps Naf1 Glud1 Stmn1 Hmgxb4 Acsl5 Gm42927 Gm17131 C77370 Hook3 Cltb Mta3 Slc12a4 6820431F20Rik Cald1 Anxa1 Col1a1 Hsd17b14 Ifitm1 Epcam Lgals3 Cldn6
Klf6 Efnb2 Gm7993 Cldn7 Wwc2 Rnf187 Prtg Aldh2 Tpm3 Cbr3 Fat1 Slc44a2 Zfp42 Prrg4 Castor1 Sned1 Gm10182 Usp28 Uba1y Eif2s3y Sash1 Zfp980 Gm8730 Pou3f1 Mtch1

Set: Preparation Protocol Performance Truseq GSE131397 1
Study: GSE131397
